Organism: Homo sapiens
Source: CM4AI KOLF21J CRISPRi Gene Perturbation Atlas, Harmonizome

Up-regulated genes (267):
ABCA13, ABCD2, ABCG5, ACSL6, ACTL6B, ACTL7A, ADIPOR1, ALDH1A1, ALDH3B2, ALX1, AMER2, ANKRD30BL, ANKRD55, APOBEC3H, ARMC12, ART1, ASB17, ASIC5, ASPA, ATP2B3, AZGP1, BANF2, BECN1, BRDT, BSND,
BTN3A3, C11orf87, C6orf141, C8orf48, C8orf89, CAGE1, CALHM3, CASP4, CCDC170, CCDC86, CCL15, CCL5, CCN6, CCR8, CD1D, CD34, CD79B, CELF3, CELF6, CFAP45, CFAP65, CFB, CLEC20A, CLEC4D, CNP,
COMMD9, CPLX1, CRIP1, CRIP2, CRYBB3, CSNK2A3, DCAF12L2, DCAF8L2, DCST1, DDX4, DLEC1, DRC11L, DTWD2, DUSP10, EGR2, ENKUR, ERVV-2, ETHE1, ETV3L, F2RL2, FAIM2, FAM131C, FAM153A, FAM167B, FAM178B,
FAM186A, FBXO40, FMO2, FNDC1, FNDC9, FOXN4, FOXP3, FPR1, FRMPD2, FSHR, FXYD3, GABRA2, GALNT6, GATA5, GBA3, GGTA1, GIMAP4, GK3, GLO1, GLYAT, GNAT3, GNPAT, GPR22, GPR37L1, GPR39,
GPR68, GPRC6A, GREP1, GTF3C2, GUCY2F, HARS2, HBE1, HBQ1, HIC1, HKDC1, HLA-G, HLF, HS3ST5, IDO2, IGFBP3, IL18R1, IL1R2, IL23R, INSRR, IRX3, ISLR, JHY, KCNB1, KCNU1, KHDC3L,
KLHL1, KLK15, KRT72, KRTAP5-7, LAMB3, LAYN, LOC122526780, LOC122539214, LPA, LPL, LRCH1, MAGED4, MAGED4B, MANBA, MAP3K11, MAP3K7CL, MARCOL, MATCAP2, MC5R, MED24, MEIG1, MFSD11, MGAM, MORN5, MPPED1,
MT1M, MUSK, MXRA5, MYH7B, MYL10, MYT1, NAT8, NCAPG2, NCBP3, NECTIN4, NIBAN2, NLRC3, NPAS2, NXF3, NYX, OAS1, OAZ3, OIT3, OR2A12, OR2A25, OR2T8, OR4M2, OR56A4, OR5V1, ORM1,
OVOL3, PAPPA, PCDHA6, PDC, PHF21B, PHKG2, PIK3R6, PIP4K2A, PIWIL2, PLA2G4E, PLA2G5, PLCH2, PLCXD3, PLEKHG7, PLEKHN1, PNMA8C, PNPLA1, POLR3H, PROB1, PRPH2, PRR20G, PSENEN, PSG1, PTPN22, QSOX2,
RAB4B, RAMACL, RAPSN, RBM38, RBP4, RIF1, RIMBP3C, RNF17, RNF34, RPL23, RSAD2, RSPH4A, RSPO1, RSPO3, SAMD15, SCEL, SERPINA11, SH3RF2, SH3TC2, SHOX2, SLC11A1, SLC22A8, SLC25A2, SLC7A4, SLITRK1,
SMIM22, SMKR1, SMLR1, SMTNL1, SOX21, SP6, SPACA5, SPACA9, SPAG6, SPAG7, SRC, ST6GALNAC1, SYTL4, TAC1, TAL2, TAS2R46, TGM7, THRSP, TMC2, TMEM176B, TMEM212, TMIE, TNFAIP6, TOP3A, TRIM31,
UNC93A, USP35, UTS2, VENTX, WNK4, WNT10B, WNT16, XCL1, XKR9, YIPF5, ZBTB16, ZBTB34, ZC3H11D, ZFYVE21, ZG16, ZNF600, ZNF66

Silenced gene: RBM41
